Gene list: Secalciferol
Species: Homo sapiens
Database: Enrichr library LINCS L1000 Chem Pert Consensus Sigs
Set type: genes differentially expressed after treatment with a drug or compound
Resource: https://maayanlab.cloud/sigcom-lincs/#/Download

Up-regulated or higher (246):
ABCC4, ADAMTS1, ADAMTS5, ADAR, ADGRL2, ADNP, AHNAK2, AMACR, AMOTL2, ANKRD27, ANOS1, ANP32E, AOC1, ARFGEF1, ARHGAP1, AURKA, AUTS2, BASP1, BHLHE41, BMI1, BPIFA1, BTG2, BTG3, C3, CA12,
CAPN3, CCL4, CCL5, CCL8, CCN3, CCNA1, CCNB1, CCNB2, CCNF, CCNG1, CD14, CDC20, CDC42EP3, CDH1, CDH3, CDH6, CDK2, CEACAM5, CFB, CHD7, CILP, CKAP2, CLDN10, CLIC5, COL5A2,
CP, CRTC3, CSF2RB, CTCF, CX3CR1, CXCL10, DCN, DIPK1A, DLGAP5, DMD, DPYSL3, DTX4, ECPAS, EGFL6, EMX2, ERBB4, ESR1, FADD, FAM111A, FANCL, FAXDC2, FBLN1, FHOD3, FNBP1, FOLR1,
FOXJ3, FRMD4B, FUT8, G3BP1, GALC, GAS1, GATA2, GBP1, GCA, GMPR, GNLY, GPNMB, GPSM2, GREB1, GRIA2, GUCY1B1, GZMA, GZMB, GZMH, GZMK, HBB, HERC6, HMGB3, HSPA12A, HSPB8,
IDO1, IFI16, IFIH1, IFIT1, IFIT3, IFITM1, IGF1, IGF1R, INPP4B, ITGBL1, JADE3, JCHAIN, KANK1, KCNJ15, KDM5D, KEAP1, KLHL9, KPNA3, KRT14, KRT15, KRT18, KRT5, KRT6A, KRT7, LAMP3,
LAPTM4B, LPAR6, LXN, LYPD1, MEIS1, MEIS2, MFHAS1, MICAL2, MME, MMP7, MNDA, MPZL2, MSH2, MSH6, MSLN, MUC16, MXRA5, MYCL, MYOF, NACC2, NCAPD3, NCOA2, NINJ2, NKG7, NMI,
NPY1R, NSMAF, NUP133, PARP2, PBX1, PCLAF, PCP4, PDGFRL, PDZK1, PFN2, PIK3CB, PKP4, PLAAT4, PLEK, PLEKHA5, PLIN2, PLN, PLXNC1, POU2AF1, PPBP, PPL, PRC1, PRF1, PRKCI, PRSS23,
PTGER4, PTGIS, PTPRD, QPCT, RACGAP1, RAI2, RAP2B, RASGRP1, RBBP8, RBPMS, RCN1, RESF1, RPS6KA5, RSAD2, RTP4, S100A2, S100A8, SCGB1D2, SCGB2A1, SCNN1A, SEMA4C, SERPINA1, SETD1B, SETDB1, SFN,
SFRP4, SH3BP4, SLC24A3, SLC34A2, SLC38A2, SLC39A6, SLC39A8, SLC44A4, SNCA, SORL1, SOX17, SPDEF, SPON1, SPP1, ST6GAL1, STK26, TACSTD2, TAP1, TARDBP, TCEA1, TFDP1, TFF3, TLE4, TNC, TNFAIP6,
TOP2A, TRIM22, TRIM29, TRIP10, TSPAN12, UCP2, USP22, UVRAG, VCAN, WDR44, WFDC2, WT1, XCL1, XPO7, YTHDF3, ZBED1, ZC3H4, ZEB2, ZFYVE26, ZHX2, ZNF217

Down-regulated or lower (245):
CHIC2, SDC2, TM4SF5, PTP4A1, PLD3, CRELD2, TGFB1, TMSB15A, ATF4, CA2, APOD, ABHD3, FPGS, RBP4, ZNHIT1, ATP6V0C, RALGDS, MT1F, DGKA, CAPZB, KLF6, NMB, HSD17B2, BSG, ITM2C,
CXCL8, CARHSP1, STC2, ATP1B2, BAALC, AQP3, GABARAPL2, PLVAP, PLPP3, IL1R2, ADM, IL6ST, TPST2, CTSA, G6PD, CSRP2, GSTT1, TM4SF4, GPR37, ALDH2, FASN, TCIRG1, BEX1, F12, RAB5C,
INHBE, CALD1, G0S2, TUBA1A, CES2, SH3TC1, IGFBP3, CD59, SERPINA3, MAFF, TNIP1, TAGLN2, FKBP5, POLR2I, CYBRD1, SCARB2, RCAN1, FN1, MT1G, QSOX1, FABP1, FKBP1A, PRPS1, MID1IP1, PDK4,
EIF4EBP1, GSN, KDELR1, LDLR, EDN3, IGF2BP2, GPC3, CAV2, TBC1D15, GNAI2, RGS2, SRPX, S100P, CABIN1, KCTD5, MAGT1, KCNN4, ITGA6, GLOD4, DDIT3, CLASRP, MYCBP, ASL, NDRG1, FHL1,
SGCE, EPS8, ACD, LYRM2, NES, NME4, NUPR1, HMGA2, RNF24, SPINK1, ABHD17A, FOXD1, ASNS, FCMR, FXYD6, CDK5, CD99, TMEM230, MYC, BLNK, CYP51A1, ERP29, TSPAN7, BTG1, LGALS4,
HERPUD1, KCTD12, FCGBP, CHKA, FBP1, SPINK2, ADAT1, MGLL, MAP1LC3B, MT1M, TCEAL9, DNTT, EPAS1, EMP1, F2R, CNPY3, SCD, TIMP3, YBX3, HAPLN1, FYN, MPC1, HPCAL1, GSTA1, POLR2J2,
HSD11B2, ZFP36, RAB31, ARL4A, PDIA4, RBP1, COL9A3, MAOA, TOM1L1, MPC2, CD52, TENT5A, APOE, DUSP1, IER3, CHAC1, MT1E, PLA2G4A, SLC4A4, ICAM1, EFNA3, CALML5, DBI, CYB5A, OAT,
COPE, ASPH, DDIT4, P4HA1, KLF4, ACOT7, ADAM15, RXYLT1, NDFIP1, PEG10, ATF3, SCG5, MMP11, CALU, SULT1A1, RHOB, IDI1, CEBPB, ZNF331, CLEC3B, ANG, HMGCS2, SERPINE1, CD36, IFT20,
AZGP1, LGMN, MGST3, NDRG2, CRIP1, KLF9, TIMP4, TMEM50B, FABP7, VEGFA, POLR2J, ANXA10, GRB14, CAV1, PRSS3, GALNT12, FABP5, FAM13A, MLF1, PHKA1, F3, MAGOH, SH3BGRL, ETFB, ABCC3,
EIF5A, EXT1, HSBP1, ARNT2, ARMCX3, BAG3, KRT20, CCN2, OAZ1, FZD7, NRN1, NUCB1, SH3BGRL3, CD164, JUNB, DSTN, CD44, SHC1, GUK1, FLNB
